Il2 KO mouse GSE23398 sample 1489
Mus musculus, Enrichr library Gene Perturbations from GEO

Study: GSE23398
Set type: genes differentially expressed after knockdown, knockout, mutation or overexpression of the named gene
Resource: http://www.ncbi.nlm.nih.gov/geo/

Up-regulated or higher (322):
Pomp, Atp5f1a, Vcp, Marcksl1, Psmb4, Tma7, Cox17, Tspan3, Rilpl2, Tcra, Anxa5, Cox6a1, Psenen, Edf1, H2-L, Hprt1, Cdk2ap1, Ctss, Sub1, Casp1, Ptpn1, Akr1a1, Fis1, Cd7, Tspan13,
Emb, Cotl1, Hmgb1l, Hpcal1, Ndufa3, Ywhaq, Ap3s1, Nsg2, Ppp1ca, Ccl4, Csnk2b, LOC665506, Rpl19, Pebp1, Prelid1, Ifi27l2a, Lrp10, Ppp4c, Cks2, Gvin1, Cox8a, Gm13430, Smpdl3a, Rab8b, Shisa5,
Gng10, Naca, Cited2, Tomm6, Fth1, Rnf125, Ifi47, Oaz1-ps, Cd52, Ccr6, Psma4, Sptssa, Slfn2, H2-Q6, Psmd8, Casp4, Pim2, Ahcy, Romo1, Dynlrb1, Cox6c, Smtn, B3gnt2, Asap1, Gm5643,
Mrps16, Arhgdib, Tgtp1, Lamp1, Tubb5, Eomes, Gimap3, Psma2, Gzmk, Arhgef3, E430024C06RIK, Psmb9, Rbbp7, Abracl, Bcl2a1d, Gm3150, Dazap2, 1200015M12Rik, Il18r1, Hsp90aa1, Gpr18, Cacybp, Batf, Prdx1, Nedd8,
Lcp1, Btla, Nkg7, Baiap3, Apobec3, Id2, Fyn, Gpx1, Pdcd1, Snrpd2, Glrx, Lsp1, Itgb2, Hopx, Cd74, Tox2, Rpl28, Psme1, Rps17, Kpna2, Cd6, Hmgb2, Zc3h12d, H2-T23, Ltb,
Gm6402, Morf4l1-ps1, Ptma, Atp5pf, Cyba, Gdi2, Cd3g, Arpc4, BC094435, Cd44, Actg1, Spcs1, Eif3k, Gm2710, Cox6b1, Esm1, Atp1b3, Serpinb6b, Taf10, Gm6788, Sash3, Chmp4b, Efhd2, Ndufb5, 3000002C10Rik,
Sting1, Actg2, Ptpn22, Tfdp1, Tuba1a, Eif4a1, Lime1, Supt4b, Atp6v0c, Rpl4, Tmem71, Rpl36al, Trat1, Arpc3, S100a4, Irf2, Snx17, Mdh2, Atp5pb, Tmem50a, Septin9, Tspo, Eif5a, S100a6, Ccr5,
Lpxn, Ldha, Lat, Birc5, Mta2, Irf1, Ptp4a2, Cxcr3, Cdc42, Ubb-ps, Uqcrh, H2-Q7, Gmfg, Ap2s1, Gstt2, Pkm, Tnfrsf4, Sh2d1a, Cd3d, Uqcrb, Nab1, Dad1, Tnfaip8, Gabarap, Timm23,
Vamp8, Glrx5, Chchd2, Hmgb1, Il1r2, Cd2, Psmb2, Atp5f1d, Chsy1, Uqcrc1, Myl6, Ly6a, Ccl5, Ube2d3, Psmb7, Ndufa1, Myl12a, Saraf, Ptrh1, Thy1, Mrfap1, Atp6v1f, Vps28, Ctsb, Arl6ip1,
Cd82, Itm2c, Magoh, Sumo1, Atp5f1b, LOC100504949, Cd3e, Pgam1, AW112010, Cct5, Rnf149, Cox7a2, Cox5b, Myl12b, Set, Coxfa4, Ptprcap, Calr, Cox4i1, Psmb8, Gimap7, Rpl11, Ybx3, Hnrnpul1, Lcp2,
S100a11, Atp5mf, Icos, Prr13, LOC381765, Gbp2, Erh, Ctla2a, Tapbp, Tle5, Pdia3, Sar1b, Wdr1, Slamf6, Dnajc9, Rnaset2a, Ifi205, Cd200, Rack1, Hsp90ab1, Stat1, Cox5a, Pcna, Txn1, Emg1,
Sdhb, M6pr, Sem1, Nap1l1, Gm12508, Fyb1, Arpc5, Arf6, Ndufa13, Ptges3, Itm2b, Capzb, H2-K1, Gimap4, Odc1, Psmb10, Coro1b, Psme2, Plaat3, Actl7a, Cfl1, Golga7, Tcf7, Cnn2, Gm12481,
Serpina3g, Atp5mc3, Cd5, Elob, Gltp, Cxcr5, Tmem176b, Rps15, Psmb5, Trav9d-3, LOC100503055, Hsd11b1, B2m, Sostdc1, Pfn1, Gm8225, Gzmb, Csk, Gm16374, Tcl1b3, Ifng, Slc25a5

Down-regulated or lower (277):
2310035P21Rik, 5830469G19Rik, 6430706D22Rik, A130071D04Rik, A630023P12Rik, Acap1, Actb, Actn1, Adam8, Add3, Adgre5, Akap8, Als2cl, Arhgap45, Arhgef1, Arid1a, Arl4c, Arrb2, Atp11b, Atp13a1, AU020206, AW549877, B230214O09Rik, Bach2, Bcl2,
Brpf1, Btg1, C230085N15Rik, Ca2, Capg, Ccnd2, Ccnl1, Ccnl2, Ccr7, Cd47, Cd81, Cdk11b, Chaserr, Chd3, Cic, Cish, Clk1, Clk2, Cpsf1, Crip1, Ctla4, Ctse, Ctsw, Cxcr6, Cytip,
D19Ertd409e, Dapl1, Ddx17, Dennd5a, Dgka, Dnajc7, Dok2, Dusp1, Dusp2, Dusp5, Ecm1, Eef1a1, Eef1b2, Eeig1, Egr1, Eif4a2, Emp3, Eno1, Eno1b, Ep300, Epas1, Erdr1x, Esyt1, Ezr, F2r,
Fam193b, Fam78a, Fgl2, Filip1l, Fos, Foxn3, Foxo1, Foxp1, Gas5, Gbp10, Gbp8, Gm10221, Gm10268, Gm10269, Gm12191, Gm20559, Gm2897, Gm3373, Gm4076, Gm5805, Gm5879, Gramd1a, Gramd4, Gucd1, H2bc22,
H3f3b, Hba-a1, Hbb-b1, Helz2, Hnrnpa2b1, Ifitm1, Ifitm2, Ifitm3, Igfbp4, Ighg1, Ikbke, Ikzf2, Il1rl1, Il7r, Itga6, Itgae, Itgb7, Itm2a, Junb, Jund, Kdm3a, Klf13, Klf2, Klhl6, Klk8,
Kmt2b, Larp1, Lbr, Lgals1, Lgals3, Lgals9, Lilrb4a, LOC100044627, LOC100048552, LOC100503721, LOC100504120, LOC630855, Ly6c1, Map4k2, Mbnl3, Mki67, Mppe1, Mrpl20, Myo1g, Ncln, Neat1, Nfkbia, Nisch, Nop56, Nptn,
Nr4a1, Nrp1, Nrros, Nxf1, Pdk1, Pdlim4, Peli1, Penk, Phf1, Pim1, Pisd-ps1, Pitpnm1, Plac8, Plec, Plp2, Ppp1r15a, Ptpn6, Pwwp3a, Rasa3, Rasal3, Rasgrp1, Rasgrp2, Rbm3, Rbm39, Rbms1,
Rbpj, Rgl2, Rgs1, Rgs2, Rnf44, Rpl10a, Rpl12, Rpl13, Rpl13a, Rpl14, Rpl14-ps1, Rpl17, Rpl17-ps10, Rpl18a, Rpl21, Rpl23, Rpl27a, Rpl3, Rpl31-ps12, Rpl34, Rpl35, Rpl35a, Rpl36, Rpl39, Rpl5,
Rpl7a, Rpl9, Rplp0, Rplp2, Rps12, Rps13, Rps14, Rps15a, Rps16-ps2, Rps18, Rps19, Rps20, Rps21, Rps23, Rps24, Rps27a, Rps27rt, Rps29, Rps4x, Rps5, Rps6-ps4, Rps7, Rpsa, S1pr1, Samd9l,
Sbf1, Selenop, Sell, Sema4a, Serinc3, Sesn1, Sf3b1, Sidt2, Sirt7, Ski, Slc28a2, Slc38a2, Slc44a2, Slc4a8, Smad4, Smad7, Smc4, Snhg1, Snhg12, Snhg8, Snord104, Snord47, Sp1, Add1, Srrm2,
Srsf5, Srsf6, Srsf7, St6gal1, St8sia6, Stk10, Tagap1, Tecpr1, Thrap3, Tlr1, Tmem259, Tmem64, Tmsb4x, Tnfrsf18, Tpi1, Tpt1, Trav12n-2, Trim28, Ttc13, Ttyh3, Txnip, Uba52, Vim, Xbp1, Xlr4c,
Zfp871, Zscan26
